Genes Down-Regulated In Cerebellum Of 12 Week Old Atxn1[154Q/2Q] Vs WT GSE122099
Homo sapiens, Enrichr library HDSigDB Human 2021

Study: GSE122099
Set type: gene signatures collected for Huntington's disease research
Resource: https://www.hdinhd.org/

Genes (1270):
AAR2, ABCC8, ABHD6, ABHD8, ABLIM2, ABR, ACAN, ACAT2, ACKR4, ACSL3, ADAM23, ADAMTS20, ADAMTS4, ADARB2, ADCY2, ADCY5, ADCY7, ADGRA1, ADGRB1, ADGRG2, ADRA2A, ADSS1, AGBL4, AGFG2, AGRN,
AGT, AHI1, AIF1L, AIFM3, AJAP1, AK5, AKAP6, ALAD, ALDH1B1, ALDH1L1, ALDOC, ALK, ALPL, ALS2CL, AMIGO1, AMIGO2, AMOTL1, AMPD2, AMY1A, AMY1B, AMY1C, AMY2A, AMY2B, AMZ1, ANKFN1,
ANKRD34C, ANKRD45, ANKRD6, ANKRD63, ANKS1B, ANLN, AP1S1, AQP4, AQP6, ARAP2, ARF3, ARHGAP20, ARHGAP24, ARHGAP26, ARHGAP32, ARHGAP5, ARHGAP6, ARHGDIG, ARHGEF10, ARHGEF33, ARHGEF4, ARL3, ARMH4, ARNT2, ARRB1,
ARRDC3, ARSG, ASAP1, ASB16, ASIC4, ASPA, ASPNAT, ASRGL1, ASS1, ATG9A, ATG9B, ATL2, ATMIN, ATP1B1, ATP2A2, ATP2A3, ATP2B2, ATP2B4, ATRNL1, B3GAT1, B4GALNT3, BAALC, BAIAP2, BAIAP3, BAMBI,
BASP1, BCAR1, BCAT1, BCL11A, BCL11B, BEAN1, BEGAIN, BEND6, BHLHE40, BID, BNIP5, BNIPL, BRD3OS, BUB1B-PAK6, C1QL3, C2CD4C, CA2, CA7, CA8, CA9, CABLES1, CABP1, CABP7, CACHD1, CACNA1G,
CACNA1H, CACNA1S, CACNA2D2, CACNB2, CACNG3, CALB1, CALM1, CAMK1, CAMK1D, CAMK1G, CAMK2A, CAMK2G, CAMK2N1, CAMKK1, CAMKV, CARHSP1, CARNS1, CARTPT, CASZ1, CBARP, CBLN2, CBLN4, CBX5, CCDC121, CCDC148,
CCDC184, CCDC187, CCDC63, CCDC85A, CCDC92, CCER2, CCK, CCKBR, CCL27, CCNE1, CCP110, CD24, CD38, CD81, CD82, CDC20, CDH10, CDH13, CDH6, CDH9, CDHR1, CDK14, CDK18, CDR2, CELF6,
CEP126, CEP290, CEP72, CEP76, CERCAM, CHCHD6, CHD5, CHI3L1, CHN1, CHRM1, CHRM2, CHRM3, CHRNA3, CHRNA4, CHRNA6, CHRNB3, CHRNB4, CHST1, CHST8, CHSY3, CLCN1, CLDN11, CLEC16A, CLIP2, CLIP4,
CLMN, CLSTN2, CLU, CLVS2, CMIP, CMTM5, CNIH2, CNIH3, CNMD, CNP, CNTN3, CNTN4, CNTN5, CNTNAP5, COBL, COCH, COL11A1, COL11A2, COL16A1, COL18A1, COL24A1, COL25A1, COL5A1, COL6A5, COL9A2,
COQ8A, CORIN, COX6B2, CPEB1, CPLX3, CPNE4, CPNE6, CPNE7, CRACD, CRACDL, CRB1, CREBL2, CREBRF, CREG1, CRHBP, CROCC, CRTAC1, CRYAB, CSGALNACT1, CSRP1, CST3, CTTNBP2, CTXN1, CTXN2, CTXND1,
CX3CL1, CYP27A1, CYP2S1, CYP46A1, CYP51A1, CYS1, CYSTM1, DAAM2, DAGLA, DAP, DBI, DBN1, DBNDD1, DBNDD2, DCC, DCLK3, DCUN1D4, DDC, DDIT4L, DDN, DDR1, DESI1, DGKH, DGKK, DGKZ,
DHCR24, DLG4, DLGAP2, DLK2, DMD, DNAAF11, DNAH1, DNAH10, DNAH11, DNAJB2, DNASE2, DNER, DNM2, DNM3, DOC2A, DOC2B, DOCK10, DOK6, DPY19L1, DPYSL2, DRD1, DUSP5, DYM, DYNC2I2, DYNLL1,
DYNLL2, DZANK1, EBF2, ECEL1, EDA, EDIL3, EDNRB, EFCC1, EFNA3, EFNB3, EGFEM1P, EGFL6, EGFL7, EGR3, EIF5A2, ELAPOR1, ELAVL2, ELFN1, ELFN2, EMILIN2, EMX2, EN1, ENC1, ENO2, ENTPD2,
ENTPD3, ENTPD4, ENTPD6, EPB41L1, EPB41L4A, EPHA10, EPHA6, EPHB3, EPHB6, EPHX2, EPOP, EPOR, EPS8L2, ERBB3, ERICH5, ERMN, ERP29, ESPN, ESR1, ETNPPL, EXTL1, F2R, FA2H, FAAP20, FABP5,
FABP5P3, FADS1, FADS2, FAIM2, FAM107B, FAM117A, FAM120B, FAM163A, FAM169A, FAM20C, FAM217B, FAM222A, FAM43B, FAR2, FAT3, FBLN7, FBXO2, FGD3, FGF1, FGF11, FGF7, FGFR3, FHDC1, FHOD3, FIBCD1,
FKBP2, FLRT1, FLYWCH1, FNBP1, FNDC9, FOXB1, FOXP2, FOXP4, FRMPD3, FST, FXYD7, G3BP2, GAA, GABBR1, GABBR2, GABRA3, GABRA4, GABRA5, GABRB1, GABRE, GABRG1, GABRG3, GABRQ, GAD1, GAL3ST1,
GALNT10, GALNT14, GALNT16, GALNTL6, GAMT, GARNL3, GATA3, GATM, GCHFR, GCNT1, GDA, GDF10, GDF11, GFOD1, GFOD2, GFRA1, GFRA2, GINS2, GJA1, GJB1, GJC3, GKN3P, GLRA3, GLRA4, GLS2,
GLTP, GLUL, GNAL, GNAO1, GNG13, GNL1, GPC5, GPLD1, GPR139, GPR153, GPR17, GPR26, GPR37, GPR61, GPR63, GPR83, GPRC5B, GPX3, GRB14, GREM2, GRHPR, GRIA1, GRIA3, GRID1, GRID2,
GRID2IP, GRIK1, GRIK4, GRIN2B, GRIP1, GRIP2, GRK3, GRM3, GRM4, GRM5, GRM7, GRP, GSG1L, GSKIP, GSN, HACL1, HAP1, HAPLN1, HAPLN4, HAS1, HCN4, HCRTR1, HDAC11, HDAC9, HDC,
HEG1, HES5, HHIPL1, HIPK2, HIPK4, HLF, HMGA1, HMGCS1, HOMER3, HOPX, HPCA, HPCAL1, HPCAL4, HRH2, HRH3, HS3ST2, HS3ST3A1, HS3ST3B1, HS3ST4, HSD3B7, HSF4, HSPA12A, HSPB8, HTR1A, HTR1B,
HTR2A, HTR4, HTR7, ICAM5, ICMT, ID2, ID4, IDO2, IER3, IER5L, IGDCC4, IGFBP5, IGFBPL1, IGSF1, IL1RAP, IL1RAPL2, IL20RB, IL22, IL33, IL34, IMPACT, IMPG2, INF2, INHBB, INPP4A,
INPP5A, INSC, INSM1, INSYN1, INSYN2A, IPO5, IQSEC3, IRS4, IRX2, ITGB1BP1, ITGB4, ITIH3, ITPKA, JADE2, JAM3, JAML, JOSD2, KALRN, KANK4, KATNAL1, KCNA4, KCNA6, KCNAB2, KCNAB3, KCNB1,
KCNC1, KCNC2, KCNC3, KCNC4, KCNF1, KCNG1, KCNG2, KCNG4, KCNH2, KCNH3, KCNH5, KCNH7, KCNH8, KCNIP1, KCNIP2, KCNIP4, KCNJ10, KCNJ14, KCNJ16, KCNJ2, KCNJ4, KCNK13, KCNK15, KCNMA1, KCNQ2,
KCNQ5, KCNS1, KCNS3, KCNT2, KCNV1, KCTD12, KCTD16, KCTD4, KCTD9, KHDRBS3, KIAA0319, KIAA1217, KIAA1671, KIAA2012, KIF17, KIF21A, KIF3C, KIF5A, KLC2, KLHDC7A, KLHL1, KLHL13, KLHL5, KLK6, KMT5A,
KRT77, LANCL1, LARP1, LBHD2, LDB2, LDHD, LDLRAP1, LEF1, LGALS1, LHPP, LHX2, LHX5, LHX9, LINGO2, LIX1, LLPH, LMO3, LMX1B, LONRF3, LORICRIN, LPAR1, LPL, LRFN2, LRFN5, LRIG1,
LRP8, LRRC55, LRRC7, LRRC73, LRRN2, LRRTM4, LXN, LY6G6E, LY6H, LYPD1, LYPD6B, LYRM4, MAF, MAFA, MAG, MAGEL2, MAGI3, MAL, MAL2, MALAT1, MANF, MAOB, MAP3K20, MAP6, MAP7D2,
MARCHF1, MARCKSL1, MAST4, MATK, MBOAT7, MC4R, MCAM, MCF2, MCHR1, MCUB, MDFI, ME1, MEIS2, MFGE8, MGAT4C, MGAT5B, MIAT, MIF, MINAR2, MIR100HG, MLPH, MME, MMP15, MMP17, MN1,
MOG, MPPED1, MPRIP, MPV17L2, MRAP2, MRGPRE, MSANTD3-TMEFF1, MSMO1, MT3, MTTP, MUC3A, MUC3B, MXRA7, MYBPC3, MYH7, MYO10, MYO15A, MYO18B, MYOC, MYRF, NAB2, NACC2, NAPEPLD, NAT8, NAT8B,
NAV1, NCAM2, NCDN, NCS1, NDRG2, NDST4, NEAT1, NECAB3, NEFH, NEK7, NELL1, NETO1, NEURL1B, NFE2L1, NGB, NGEF, NHS, NIPAL4, NKAIN2, NKAIN4, NKD2, NKX6-2, NLGN2, NMRAL1, NOG,
NOL3, NOTUM, NPFFR1, NPNT, NPR1, NPTX2, NPY, NPY1R, NPY2R, NPY5R, NR2E1, NR2F6, NRARP, NREP, NRGN, NRSN1, NRSN2, NSF, NSG1, NSG2, NSMF, NSUN7, NT5DC3, NT5M, NTNG1,
NTRK2, NTSR2, NUF2, NWD2, NXPH1, NXPH3, NXPH4, OCIAD2, ODC1, OGFOD1, OLFM2, OLFML1, OMG, OPALIN, OPCML, OPN3, OPRK1, OPRM1, OSCP1, OSTN, OTX1, P2RY12, P4HA2, P4HA3, PACSIN2,
PADI2, PAK6, PALM2AKAP2, PAM, PAMR1, PAPPA2, PAPSS2, PAQR6, PAQR7, PATJ, PAX7, PBX2, PCBD1, PCBP4, PCDH15, PCDH17, PCDH18, PCDH19, PCDH7, PCDH8, PCDHAC1, PCDHGC3, PCDHGC4, PCDHGC5, PCGF5,
PCP2, PCP4, PCSK2, PDE2A, PDE7B, PDE8A, PDE9A, PDLIM2, PDYN, PDZD2, PDZRN4, PEPD, PER3, PEX5L, PFKFB3, PHGDH, PHKG1, PHLDA3, PHLDB1, PHTF1, PIANP, PIGS, PIK3C2B, PITPNC1, PITPNM2,
PITPNM3, PLA2G2F, PLBD2, PLCB3, PLCL1, PLD2, PLD3, PLEKHA7, PLEKHB1, PLEKHD1, PLEKHG5, PLEKHH1, PLEKHO1, PLK5, PLLP, PLP1, PLPP3, PLPP6, PLPPR3, PLPPR5, PLS1, PLVAP, PLXDC1, PLXNA4, PLXNB3,
PMEPA1, PNKD, PNMA2, PNMA8A, PNMA8B, PNOC, PNPO, POGK, POU3F1, POU3F2, POU3F3, POU4F1, POU4F2, POU6F2, PPM1F, PPP1R14A, PPP1R16B, PPP1R17, PPP1R1B, PPP1R3C, PPP2R5C, PPP4R4, PRICKLE1, PRICKLE2, PRKACA,
PRKAR2B, PRKCD, PRKCG, PRKG2, PRL, PRMT8, PRPH, PRR18, PSD, PSD2, PTER, PTGS1, PTK2B, PTPRD, PTPRF, PTPRK, PTPRM, PTPRO, PTPRT, PTPRU, PTPRZ1, PTTG1, PTTG2, PTTG3P, PVALB,
PXDN, PYGB, QKI, QPCT, RAB11FIP4, RAB27B, RAB3D, RAB9B, RABL6, RAMP1, RAPGEF3, RAPGEF5, RARRES2, RASAL1, RASD2, RASGRF1, RASGRF2, RASGRP2, RASL11B, RCAN2, RCOR2, REEP2, REEP6, REPS2, RERG,
RESP18, RGL1, RGS10, RGS16, RGS2, RGS6, RGS8, RHBDD2, RHBDL3, RHOBTB2, RHOBTB3, RHOG, RHOU, RIMBP2, RIN1, RIPOR2, RMDN3, RMI2, RND2, RNF157, RNF19B, RNF227, ROBO2, RORB, RORC,
RPH3A, RPP25, RPRML, RPUSD1, RSPO3, RTKN, RTL5, RTN4, RWDD2A, RXFP3, RXRA, RXRG, S1PR1, SALL1, SAMD5, SAMD8, SBK1, SCCPDH, SCD, SCG2, SCN1A, SCN3A, SCN3B, SCN4B, SCN7A,
SCN9A, SCRT1, SDC1, SDF2L1, SEC11C, SEL1L, SELENOS, SELENOW, SEMA3C, SEMA3F, SEMA4A, SEMA5B, SEMA7A, SENP2, SEPTIN5, SEPTIN9, SERPINA3, SERPINB1, SERPINE2, SERTM1, SFRP2, SFRP5, SFXN5, SGSM2, SH2D5,
SH3GL3, SH3KBP1, SH3PXD2B, SHANK2, SHB, SHC3, SHCBP1L, SHISA3, SHISA6, SHISA7, SHISA9, SHISAL1, SHOX2, SHROOM2, SIK1, SIK3, SILC1, SIX3, SLC12A5, SLC14A1, SLC16A11, SLC16A6, SLC17A6, SLC1A2, SLC1A6,
SLC20A1, SLC24A4, SLC25A1, SLC25A25, SLC25A29, SLC27A2, SLC27A3, SLC29A1, SLC35C1, SLC35D3, SLC35F4, SLC36A2, SLC5A1, SLC5A5, SLC6A1, SLC6A11, SLC6A17, SLC6A4, SLC6A6, SLC6A7, SLC6A9, SLC7A11, SLC9A3, SLIT1, SLITRK6,
SMARCC1, SMARCD3, SMCO3, SMIM1, SMIM32, SMYD5, SNCG, SNRK, SNTG1, SOAT1, SORCS1, SORCS2, SORT1, SOX1, SOX10, SOX11, SOX14, SOX2-OT, SPAG5, SPARC, SPARCL1, SPATS2L, SPIRE1, SPIRE2, SPNS2,
SPOCK2, SRGAP1, SRL, SSBP2, SSPOP, SST, SSTR1, SSTR2, ST3GAL1, ST6GAL2, ST8SIA6, STAC, STAC2, STAP2, STAU2, STC1, STK17B, STK32B, STK32C, STK35, STMN1, STMN4, STOML3, STON2, STRN3,
STUM, STX1A, STXBP6, SULF2, SUSD1, SUSD2, SUSD4, SVEP1, SVIL, SYCE2, SYNDIG1, SYNE2, SYNJ2, SYNM, SYNPO, SYT5, SYT6, SYT7, SYTL2, TAC1, TAC3, TACR1, TACR3, TAFA1, TAFA2,
TAL1, TANC2, TCAP, TCERG1L, TCF7L2, TCHH, TDRP, TECR, TEF, TEKT5, TENM3, TENM4, TENT5A, TEX2, TEX261, TFAP2D, TH, THEM6, THSD7B, THY1, TIFAB, TIMP2, TLNRD1, TMBIM1, TMCC3,
TMEFF1, TMEM100, TMEM119, TMEM121B, TMEM123, TMEM130, TMEM132B, TMEM150C, TMEM158, TMEM176A, TMEM179, TMEM191B, TMEM191C, TMEM196, TMEM200A, TMEM200B, TMEM200C, TMEM250, TMEM278, TMEM47, TMEM63A, TMEM91, TMEM94, TMIE, TMTC1,
TNFAIP6, TNFRSF21, TNFSF13B, TNK2, TNNT2, TOMM34, TOR4A, TOX, TOX2, TOX3, TPBG, TPD52L1, TPGS2, TPPP, TPRKB, TRABD2B, TRERF1, TRIM36, TRIM37, TRIM59, TRIM9, TRPC3, TRPM2, TSC22D3, TSHZ2,
TSPAN11, TSPAN14, TSPAN18, TSPAN2, TSPYL2, TSSK5P, TST, TTC3, TTLL3, TTLL5, TTN, TTYH1, TUBA8, TUBB2A, TUBB2B, TUBG1, TUBG2, UGT8, UNC13D, UNC5D, UNKL, UPF2, UQCC2, USH1G, USP14,
USP29, UTP14A, UTP14C, VAMP1, VAT1, VAV3, VCAM1, VGF, VGLL3, VIP, VIPR2, VSIG2, VSNL1, VSTM2A, VSTM2B, VSTM2L, VSTM5, VWA1, VWA5B1, VWC2, VWC2L, WASHC2A, WASHC2C, WEE1, WSB2,
WWOX, YAF2, YWHAG, YWHAH, ZBTB7C, ZCCHC12, ZCCHC18, ZDBF2, ZDHHC14, ZDHHC15, ZFHX3, ZFHX4, ZMAT3, ZMAT4, ZMYND8, ZNF385C, ZNF467, ZNF483, ZNF804B, ZNF831
